Busulfan-36 mg/kg in Corn Oil-Rat-Liver-0.25d
Rattus norvegicus, Enrichr library DrugMatrix

Set type: genes differentially expressed in rat or human cells and tissues after a compound
Resource: https://ntp.niehs.nih.gov/drugmatrix/

Up-regulated or higher (338):
A2m, Aadac, Acaa1b, Acaa2, Acadl, Acadm, Acads, Acadvl, Acsl4, Adipor2, Adtrp, Ahcy, Aif1, Akr1c14, Alb, Aldh3a2, Anapc5, Ankrd13c, Anp32a, Apcs, Apoa1, Apoa2, Apoa5, Apoe, Arl6ip5,
Arl8b, Asgr1, Tat, Atp2b1, Atp5mc3, Atp5pb, Avpr1a, Babam2, Bcap31, Bckdhb, Btf3, Bud31, Bzw1, C1qc, C4bpa, C4bpb, C5l1, C9, Ca3, Ccl6, Ccz1, Cd63, Cd74, Cdc42, Cdo1,
Cdv3l1, Cebpa, Cept1, Cfap20, Chmp5, Cldn3, Clk4, Clpx, Comt, Cope, Cox19, Cox7a2l, Cox7b, Cp, Cpb2, Cpq, Csad, Cstb, Ctsf, Ctss, Cyp17a1, Cyp1a2, Cyp2c22, Cyp51, Cyp7a1,
Dars1, Dcxr, Ddc, Decr1, Depp1, Dnajb9, Dnajc12, Dpys, Dram2, Egfr, Eif2s1, Eif2s2, Eif3g, Emc3, Enpp1, Enpp2, Ergic1, F10, Fabp7, Fads1, Fads2, Fahd2a, Farsb, Fcf1, Fcgrt,
Fcna, Fetub, Fmo3, Ftcd, Furin, G3bp2, G6pc1, Gadd45gip1, Gars1, Gc, Gck, Gckr, Gk, Glod4, Glyatl2, Glyr1, Gnai3, Gne, Gpnmb, Gstm1, Gsta3, Gys2, H1f0, Hacd2, Hadhb, Havcr1,
Hbp1, Herpud1, Hexa, Hibadh, Hmgcr, Hmgcs1, Hnrnpf, Hnrnpk, Hnrnpm, Hoga1, Hp, Hprt1, Hsd17b6, HSD3B, Hspa5, Hspa8, Hspb8, Hspe1, Htra1, Iars1, Icam1, Idi1, Ifrd1, Il6r, Itih4,
Ivns1abp, Kdelr1, Klf15, Klf9, Kynu, Lamp1, Lamtor2, Lcat, Lgals8, Lmbrd1, LOC120101643, LOC685548, Lrp11, Lrpap1, Ltap1, Lurap1l, Magt1, Mal2, Manf, Mbl1, Mgmt, Mgst1, Micos10, Mpc1, Mrfap1,
Mrpl27, Mrps24, Mrps25, Msmo1, Ndufa5, Ndufb10, Ndufb11, Ndufb5, Ndufb7, Ndufv2, Nit2, Nme2, Nob1, Npm1, Nr0b2, Nr1h3, Nr1h4, Nr1i2, Nrep, Nudt4, Nupr1, Os9, Otc, P4hb, Pah,
Parl, Pck1, Pdia3, Pdia5, Pgk1, Pgrmc1, Pkdcc, Plau, Plg, Plpp3, Pmpca, Pmvk, Polg2, Pon1, Ppdpf, Ppp1cb, Ppp1r3c, Prdx4, Psma2, Psma5, Psma6, Psmd6, Psme2, Psmg1, Pttg1ip,
Rab11a, Rab29, Rab6a, Rack1, Rad23b, Rbis, Rbp1, Rcl1, Rdh16, Retsat, RGD1309362, RGD1565157, Rida, Rnase4, Rnf10, Rnls, Rpl12, Rpl18, Rpl23, Rpl32, Rpl39, Rps10, Rps11, Rps20, Rps6,
Rps8, Rpsa, Rraga, RT1-Da, Sar1b, Sc5d, Scp2, Sdf2l1, Sec11a, Sec11c, Sec22b, Secisbp2l, Selenof, Selenop, Serp1, Serpina10, Serpina11, Serpina3c, Serpina7, Serpind1, Skap2, Slc22a1, Slc25a10, Slc25a20, Slc25a33,
Slc27a2, Slc2a2, Slc37a4, Slc38a2, Slc3a2, Slc40a1, Slc6a13, Snrnp25, Snw1, Sod1, Sparc, Spcs3, St3gal6, Stat3, SULT1C1, Swi5, Tars1, Tbca, Tcp1, Tfam, Thada, Timm8a1, Tm4sf4, Tm9sf1, Tmem14c,
Tmem150a, Tmem183a, Tmem97, Tmem9b, Tpp1, Tprg1l, Tram1, Trap1, Tsc22d1, Tsc22d3, Tsku, Tubb4b, Tyrobp, Uba2, Ube2b, Ube2l6, Ube2v2, Ubl4a, Ubqln1, Ugdh, Ugp2, UGT1A6, Use1, Vdac2, Vdac3,
Vmp1, Vnn1, Vps29, Wfdc2, Xylb, Yipf5, Ythdf3, Ywhah, Zc3h15-ps3, Zfand6, Zfp189, Zfp354a

Down-regulated or lower (262):
Aadat Abcb11 Abcb6 Abcc6 Abtb2 Acly Acox2 Acp3 Acsl1 Adh1c Adh4 Adhfe1 Adora3 Adra1b Adra2b Auh Akap4 Alad Aldh6a1 Amacr Ankrd46 Apoc1 Arf5 Arg1 Arhgef19
As3mt Asgr2 Asic3 Atp5f1a Atp5f1c Atp5mc2 Atp5po Azgp1 Baat Bach1 Banf1 Bri3 Bsg C18h18orf32 C1qbp C3 Capn15 Ccr5 Cdc50a Cdkn2c CES5 Cfi Chpt1 Chst10 Churc1
Cisd1 Clta Cmbl Cmpk1 Copb2 Cops6 Cox5a Cpeb4 Cpt1a Crot Ctdsp1 Cth Cxxc5 Cyp2c11 Cyp2c6 Cyp2e1 Cyp2f4 Cyp3a18 Cyp3a23-3a1 Cyp4f6 Dapk1 Dhrs1 Dhtkd1 Dlc1 Dnajc3
Dnase1l3 Dpyd Dusp2 Eci3 Eef1b2 Ei24 Etf1 Etfb F5 Faap24 Fabp1 Fbp1 Fbxw5 Fgb Foxa2 Foxa3 Fth1 G0s2 Gda Gdf15 Ghdc Gjb1 Glod5 Gnmt Grhpr
Gsr Gsta2 Gstt3 Gucy1b2 Haao Hao2 Hhex Hmga2 Hrg Hsd17b10 Hsd17b2 Hspb3 Ibsp Id2 Id3 Ier2 Inhbe Insig2 Irak1 Isca2 Itih3 Jade1 Jun Kank1 Katnbl1
Kcna2 Khk Kmt2b Lage3 Lamp2 Ldha Ldhal1 Lipc Lrp1 Mag Maob Map2k5 Mat1a Mcee Mdh2 Mgat3 Mgat4b Mif Mmp2 Mrnip Mrpl18 Mrps33 Mrps5 Msrb1 Mtarc2
Myd88 Nap1l4 Naxd Ndufa3 Ndufb8 Ndufs2 Ndufs7 Net1 Nfe2l2 Nit1 Nlgn2 Npc2 Nptxr Numb Oaf Orm1 Osgin1 Pabir1 Pecr Peli1 Perp Pgap6 Phb2 Pigr Pklr
Plin3 Pc Pon2 Popdc2 Ppa1 Ppm1f Ppp4r3a Prdx1 Prkd3 Prodh1 Prodh2 Prph Psmb7 Psme1 Pts Rai14 Rarres2 Rbbp7 Rbm25l1 Rbm8a Rcbtb2 RGD1561181 Rmdn3 Rpl10 Rpl29
Rpl6 Rps17 Rps3a Rps7-ps20 Rrp7a Scn4a Sdc2 Sdhb Sephs2 Serpina3m Serpina3n Serping1 Serpini2 Sert1 Shmt2 Sigmar1 Slc19a2 Slc22a7 Slc25a25 Slc25a3 Slc25a30 Slc7a7 Slc7a9 Slco2b1 Slpi
Smad5 Smco4 Smim14 Smpd1 Smpdl3a Spp2 Srd5a1 Srek1ip1 Stmp1 Stt3b Suclg1 Sult1e1 Sumo3 Tacr1 Tgm2 Tgoln2 Tln2 Tmbim6 Tmed9 Tmem176a Tmem205 Tmem53 Tnf Tpsb2 Tpt1
Tst Tusc3 Txn1 Unc5a Uqcrc2 Urod Uso1 Vegfa Vps51 Wbp2 Xirp1 Zfp36l1
